Set: ITK defectivemutant human GSE28200 sample 1911
Species: Homo sapiens
Database: Enrichr library Gene Perturbations from GEO
Study: GSE28200
Set type: genes differentially expressed after knockdown, knockout, mutation or overexpression of the named gene
Resource: http://www.ncbi.nlm.nih.gov/geo/

Up-regulated or higher (291):
FURIN, ATP6V0E1, SEL1L3, HLA-DRB4, IL26, STOM, RPL18A, RPS11, PRKACB, GNA15, SLC43A3, ITGA1, TMBIM6, CD2, H4C16, SNORA3A, TMSB4XP6, GJB6, RNU4ATAC, P4HB, GSTP1, RPS16, CD53, GNB1, ATXN10,
RUNX2, RPS28, H2BC6, LAMP1, ARPC2, SNORA68, RNU1-3, ACTN4, UBA52, PLP2, GSTK1, RPLP2, RCAN2, CYTIP, RPL34, PSG6, AHNAK, CALM3, GPAT3, GPR15, TAB3, TNFSF8, GZMB, FYB1, JUNB,
SRF, SLC25A6, FBL, COTL1, CD3D, SLC4A7, WDR1, PPP1R16B, DIPK1A, H3C8, RPL24, H2AC14, MAP1LC3B, RPL23AP82, NOMO2, DNM1P46, MT2A, ETV6, CD44, NOP53, SLC38A1, GOLGA6L10, PHLDA1, GOT2, RNU2-1,
CD82, LAT, PTPRCAP, PCBP1, NDUFA12, CAP1, JAML, SHISA5, ITGB2, SH3KBP1, H1-4, PFN1P2, CD52, CYP4F22, RPS10, CFL1, RPL41P5, IFNG, SNORD72, RPL30, CAPNS1, RPS15A, BCAT1, CSF1, PFN1,
PTP4A2, TMSB10, ADAM19, ITM2B, CD86, RPL28, RPLP0, PTPRJ, CCDC6, RPL10, ANXA1, H3C11, MT1L, MT1F, SLC15A4, GLCCI1, ATP6V0C, RPS14, RNU1-28P, MT1X, EEF2, MT1A, RPL18, CD5, NFATC2,
RPL35A, EEFSEC, HLA-DQA1, TAPBP, ERAP2, BCL3, LPXN, IFITM2, ARL6IP5, MT1E, IKZF3, LMAN2, FADS2, TMED10, RPS6, RPL14, LAPTM4A, POTEE, SLC2A3, PHB2, RPL39, PKM, CDYL2, JAK3, MGST1,
ZYX, RPL35, SMAP2, DENND2D, B2M, APBB1IP, TUBA1C, SNORA16A, STAT3, ILRUN, PYY, CD6, RPL23A, C19orf53, TRPS1, TMEM230, GPR174, MT1JP, RPS19, RAC2, VIM, RN7SL1, SERINC3, SEC61B, SURF4,
MT1H, TMBIM1, BTF3P11, LAPTM5, UBC, EEF1A1, RACK1, SNORD13P3, YWHAQ, PSMD8, TRIM14, UPK3BL1, MYL6, H2BC14, MT1G, F2R, EVI2B, CBLB, WIPF1, ATP6AP1, ARF6, DPP4, COA1, MRPL17, MT1DP,
CD3G, TIAM1, CCL3, CD99, RPS4X, MT1M, RNF213, SNORD13, RPS2, HPGD, BOD1, RNF125, CTSB, GPR171, MT1B, SRGN, TRAT1, RPS3, SELPLG, EIF1, ITGAL, EIF3CL, IDS, RPL8, CYTH1,
RPL41, SLC1A4, CCL1, TPP1, GALNT10, CLDND1, H2BC9, RPL6, EEF1G, RPL38, H1-1, H2AC11, CSTB, MT1HL1, TIMP1, TPST2, SUSD6, CORO1A, RMRP, HIPK2, STAT1, SAE1, U2AF1, GPX4, RBMY2EP,
RPL3, TNFRSF9, ACTG1, OAZ1, ETV1, EIF3L, GSTM1, SLC27A2, ARPC1B, KIAA1671, IL2RA, HOATZ, TMEM50A, CD96, CMTM3, TMSB4X, NOTCH2, CSNK2B, CYP1B1, ACTB, IQGAP1, ZNF492, PTPN6, H3C12, RPL23AP7,
CD3E, TMSB4XP2, PPP1CA, SLC20A1, CST7, ATF7IP, RPL15, KBTBD11, GAB3, RPL5, FNDC3B, RESF1, UBB, RPL27, ELOVL1, VGLL3

Down-regulated or lower (309):
PTMA, SSBP2, ENDOG, SORT1, HLA-DPA1, ACOT1, TFRC, STX3, ATP5MC1, SNORD116-9, LTB, B3GNT6, CRIP2, MIR22, SNORD116-14, CLEC4GP1, HLA-DQB1, HMX1, CCND3, CXCR3, CSF2RB, ZNRF2, GPR27, IL9, LOC613037,
SLC16A10, TUBBP5, MTSS1, PTGER2, MPPED1, PIGH, PDPR, LOC653924, CYRIA, KRTAP12-3, HAVCR2, SNORD116-8, NBPF15, SFT2D2, CCNG1, LITAF, SSR2, S100A11, DHCR24, MRPL9, MKNK1, CRLF1, HLA-H, HLA-F, ERAP1,
ZBTB34, RIOX1, DHRS13, CLK2, HLA-B, SLC25A42, FAM199X, SH2D2A, CD247, HAPLN4, NKG7, BANF1, NTN1, SPSB2, PPP1R15B, HSD17B11, H2AZ1, YWHAE, GNLY, TOB1, SUMO2, GPI, MAP2K2, MTPN, LOC642648,
DMRTA2, CENPF, SLAMF7, MYADM, MTSS2, MSMO1, GPX1, FUT5, ADA, NBPF10, TNIP2, ATP6V1F, IFI6, KDM5B, TRAF3IP3, TXNIP, NDUFB1, CDC42BPA, ANK3, RAB40B, ZSWIM6, TUBA3C, ATAD2, NATD1, UBALD1,
GATAD2B, UBAP2L, MCL1, ARPC5, TUBB4B, FUS, IL2RG, ST3GAL5, DDA1, UFC1, IFI16, CHMP4B, RPS9, MBOAT7, AOAH, SATB1, PFDN2, IL13, NBPF19, PARP4, UBE2Q1, GAPDH, MANF, CBX5, GOLGA8O,
MRPS21, NKX6-2, SRP9, GOLGA8N, WDR26, HSP90AA1, EGLN3, NSL1, STAP1, HS6ST1, FN1, SMC4, NBPF20, RAB3GAP2, CRK, POGZ, SNORD116-15, TPM3, UCHL5, ILF2, PLEKHJ1, RBPJ, ROGDI, FZD9, PRKCA,
CD48, TUBG1, HSPA8, SNTB1, SNORD45A, LCE1D, BOLA3, INCENP, NAGLU, CDC42SE1, SUV39H2, H3C13, NCF4, APOBEC3B, CISH, ANGEL1, FBRSL1, HLA-C, NBPF1, SLFN5, LOC93622, FTH1, CCR4, PTPRC, PRRC2C,
UCK2, SLC18A3, CD55, MIR210, FLJ38668, KCTD9, HLA-J, TUBB7P, TMCO1, KAT2B, HLA-DRA, NPIPB3, NBPF14, MGST3, H3P6, DEGS1, ELFN2, TAGLN2, MECP2, LST1, EIF4E3, SNORD116-24, NBPF8, MSANTD1, CCNA2,
ID2, RNA18S5, PGRMC2, ST6GAL1, HEBP2, GSX1, RASSF5, RABIF, ARF1, ZXDA, LYSET, YWHAZ, SNORD116-20, AKT3, H2AC18, H2AC21, NXNL1, C20orf144, NTN3, PSMB4, RCC1L, CCND2, SIRT1, HIC2, COPA,
CAPN2, SOCS2, PKD1P1, ADIPOR1, MSRB2, BHLHE40, SACM1L, MIR326, KREMEN2, CXCL10, EGLN1, ZFAND2B, LTA, NAXE, CDC73, BHLHE22, S100A10, TNFSF10, SQLE, DTL, CKS1B, ZNF746, CSF2, PEA15, IVNS1ABP,
CLK2P1, DNAJC15, RHOU, H4C13, NEK7, NXNL2, CCL5, ASPM, RHOH, RPS27, PAOX, MIR139, ANKRD37, ANXA5, DCAF12L2, NOTCH2NLA, ADAR, CTSW, ID2B, IQGAP2, MPG, EID2, KRAS, LYST, NBPF3,
GPAA1, KCNAB2, TPT1, HOXB2, HLA-A, RUNX3, MXD1, CACYBP, H2BP1, BATF3, ZBED1, BMP8B, PIM1, PRRT3, FXYD3, HDGF, NBPF12, PGK1, RNPS1, IRF4, RFLNB, KRTCAP2, LTAP1, RRM2, SNORA71D,
IL7R, CDX1, SIRT3, PARM1, KSR1, NBPF9, TTC9B, SNORD116-19, TUBA1B
